CPC019 HT29 6H-BRD-K64366758-10.0
Homo sapiens, Enrichr library LINCS L1000 Chem Pert

Set type: genes differentially expressed after treatment with a drug or compound
Resource: https://clue.io/

Up-regulated or higher (30):
ACP1, ADH5, AKR1C1, ARHGAP28, ASB4, ATP11B, C1orf56, CA12, CASP10, CCDC144A, CDHR1, CLPX, CPS1, DAG1, DPYD, ERLIN1, ERMP1, FICD, FSCN1, GATD3, GDI2, HCRTR2, LOX, MNAT1, NOTCH1,
PLS1, POLD4, PRKAG2, RFX1, SRPK3

Down-regulated or lower (6):
- COPS7B (COP9 signalosome subunit 7B)
- TBC1D1 (TBC1 domain family member 1)
- ARSD (arylsulfatase D)
- NPAS2 (neuronal PAS domain protein 2)
- MMP2 (matrix metallopeptidase 2)
- NEU2 (neuraminidase 2)
